# BRD-K42805893_HG-14-8-02_A549_24_h_1.11_um

Organism: Homo sapiens
Source: Harmonizome dataset LINCS L1000 CMAP Signatures of Differentially Expressed Genes for Small Molecules
Set type: small molecule perturbation
Association: gene-small molecule associations by differential expression of gene following small molecule perturbation
Measurement: gene expression by L1000 assay

Increased expression (6):
- CCL20 (C-C motif chemokine ligand 20)
- IMPA2 (inositol monophosphatase 2)
- PXMP2 (peroxisomal membrane protein 2)
- AKR1C2 (aldo-keto reductase family 1 member C2)
- HPGD (15-hydroxyprostaglandin dehydrogenase)
- AKR1C1 (aldo-keto reductase family 1 member C1)

Decreased expression (5):
- PLAT (plasminogen activator, tissue type)
- RBP1 (retinol binding protein 1)
- RGS2 (regulator of G protein signaling 2)
- RGS4 (regulator of G protein signaling 4)
- TSPAN5 (tetraspanin 5)
